Gene list: CPC014 PC3 6H-BRD-A20697603-10.0
Species: Homo sapiens
Database: Enrichr library LINCS L1000 Chem Pert
Set type: genes differentially expressed after treatment with a drug or compound
Resource: https://clue.io/

Up-regulated or higher (91):
- AAGAB (alpha and gamma adaptin binding protein)
- ADH5 (alcohol dehydrogenase 5 (class III), chi polypeptide)
- ANKRD12 (ankyrin repeat domain 12)
- AP3S2 (adaptor related protein complex 3 subunit sigma 2)
- APOE (apolipoprotein E)
- ARHGAP19 (Rho GTPase activating protein 19)
- ATP2A3 (ATPase sarcoplasmic/endoplasmic reticulum Ca2+ transporting 3)
- ATP6V0A1 (ATPase H+ transporting V0 subunit a1)
- ATP6V1E1 (ATPase H+ transporting V1 subunit E1)
- AURKB (aurora kinase B)
- BCKDK (branched chain keto acid dehydrogenase kinase)
- BCL10 (BCL10 immune signaling adaptor)
- BMP1 (bone morphogenetic protein 1)
- BRD3OS (BRD3 opposite strand)
- C5 (complement C5)
- C6orf62 (chromosome 6 open reading frame 62)
- CA12 (carbonic anhydrase 12)
- CASKIN2 (CASK interacting protein 2)
- CCDC22 (CCC complex scaffolding subunit CCDC22)
- CCND2 (cyclin D2)
- CDK16 (cyclin dependent kinase 16)
- CLEC11A (C-type lectin domain containing 11A)
- COIL (coilin)
- CRLF3 (cytokine receptor like factor 3)
- CRTC3 (CREB regulated transcription coactivator 3)
- CRY2 (cryptochrome circadian regulator 2)
- DECR2 (2,4-dienoyl-CoA reductase 2)
- DICER1 (dicer 1, ribonuclease III)
- DPM3 (dolichyl-phosphate mannosyltransferase subunit 3, regulatory)
- DPYSL3 (dihydropyrimidinase like 3)
- DRD1 (dopamine receptor D1)
- DSG2 (desmoglein 2)
- EDA (ectodysplasin A)
- EFNA5 (ephrin A5)
- ELAVL1 (ELAV like RNA binding protein 1)
- EP300 (EP300 lysine acetyltransferase)
- EPOR (erythropoietin receptor)
- FLT1 (fms related receptor tyrosine kinase 1)
- FOXC2 (forkhead box C2)
- FRS3 (fibroblast growth factor receptor substrate 3)
- GAPDH (glyceraldehyde-3-phosphate dehydrogenase)
- GINS3 (GINS complex subunit 3)
- H4C6 (H4 clustered histone 6)
- HEBP1 (heme binding protein 1)
- HLTF (helicase like transcription factor)
- HMBS (hydroxymethylbilane synthase)
- HSD17B11 (hydroxysteroid 17-beta dehydrogenase 11)
- HSP90B1 (heat shock protein 90 beta family member 1)
- HSPG2 (heparan sulfate proteoglycan 2)
- HSPH1 (heat shock protein family H (Hsp110) member 1)
- IDUA (alpha-L-iduronidase)
- IGF2R (insulin like growth factor 2 receptor)
- IGHM (immunoglobulin heavy constant mu)
- IL16 (interleukin 16)
- IL17RC (interleukin 17 receptor C)
- JMJD7 (jumonji domain containing 7)
- LAP3 (leucine aminopeptidase 3)
- LYRM1 (LYR motif containing 1)
- MAP7D1 (MAP7 domain containing 1)
- MELK (maternal embryonic leucine zipper kinase)
- NAP1L1 (nucleosome assembly protein 1 like 1)
- NOTCH1 (notch receptor 1)
- NPAS1 (neuronal PAS domain protein 1)
- NR4A2 (nuclear receptor subfamily 4 group A member 2)
- NRL (neural retina leucine zipper)
- NRTN (neurturin)
- OR10J1 (olfactory receptor family 10 subfamily J member 1)
- PHGDH (phosphoglycerate dehydrogenase)
- PLXNA1 (plexin A1)
- POLD4 (DNA polymerase delta 4, accessory subunit)
- PTK2B (protein tyrosine kinase 2 beta)
- PTMA (prothymosin alpha)
- PVR (PVR cell adhesion molecule)
- RANBP3 (RAN binding protein 3)
- RANBP9 (RAN binding protein 9)
- RBM12B (RNA binding motif protein 12B)
- RFC5 (replication factor C subunit 5)
- RFPL2 (ret finger protein like 2)
- RFX1 (regulatory factor X1)
- RNF34 (ring finger protein 34)
- RPL18 (ribosomal protein L18)
- RTN3 (reticulon 3)
- SIKE1 (suppressor of IKBKE 1)
- SLC22A1 (solute carrier family 22 member 1)
- TGM3 (transglutaminase 3)
- TMPRSS3 (transmembrane serine protease 3)
- TNFAIP8 (TNF alpha induced protein 8)
- TRIM13 (tripartite motif containing 13)
- WASHC4 (WASH complex subunit 4)
- ZNF329 (zinc finger protein 329)
- ZNF586 (zinc finger protein 586)

Down-regulated or lower (83):
ACSBG1, ADK, AK2, AKT1, API5, ARHGAP25, ARHGEF17, ASAP2, ASF1B, ASGR2, ASIC2, AURKA, BAD, BBIP1, BCL7A, BEX4, CASP3, CASP6, CCDC30, CD47, CD84, CDK6, CDKL5, CDKN2D, CHMP1B,
CHRD, CLDN7, CLN5, CNPY2, CPNE6, CTDSPL, CTTN, DAXX, DDR1, DEGS1, DHRS9, DLG5, EBLN2, EFCAB11, EGFR, EIF2B3, EPB41L2, EPCAM, EYA2, FAM13A, FAM149B1, FASTKD2, FDFT1, FFAR2, FOXG1,
FXYD7, GATA3, HS6ST1, HTR3A, INTS3, ITFG1, LINC01565, LSR, MFNG, MLX, MTERF3, NRAS, NUP133, OXCT1, P4HTM, PCM1, PPIL2, RAC2, RFX5, RUVBL1, RXYLT1, SH3BP5, STAT5B, TIAM1, TNFRSF4,
TRIB1, ZNF783, ZNF787, ZNF79, ZNHIT2, ZNHIT3, ZNHIT6, ZSCAN12
